Organism: Homo sapiens
Source: Harmonizome dataset Tahoe Therapeutics Tahoe 100M Perturbation Atlas
Set type: drug perturbation
Association: gene-drug perturbation associations by differential expression of gene following drug perturbation
Measurement: gene expression by RNA-seq

Increased expression (100):
PDE4D, RAI14, TIMP3, CEMIP, EXT1, LMO7, SEMA3C, SOD2, LRP1B, CD55, DPYD, ABI3BP, N4BP2L2, PARP14, HERC4, HIVEP2, ABCA1, CFLAR, AOPEP, SULF2, EXOC4, EFNA5, CLIC4, OSBPL6, SVIL,
GBP2, ZBTB20, CLU, MDM2, NBEA, CDK17, DSCAM, PDLIM5, MTSS1, UBE2H, ITGB8, SYNE2, IL1RAPL1, BCAR3, RABGAP1L, RNF217, INTS6, LAMC2, MACF1, KCTD12, SETX, FOXP1, DOCK4, SPIRE1, RNF213,
TMOD1, NHS, PALM2AKAP2, TRIM25, TBC1D8, BRIP1, GAREM1, EGFR, SRRM2, VMP1, IMMP2L, KYNU, WARS1, VPS13B, HUWE1, PMAIP1, NSMCE2, SQSTM1, BBS9, FRMD6, SFPQ, VTI1A, SLC5A3, CDK13, ZSWIM6,
PRSS23, ALCAM, PELI2, IFI44L, NFATC2, FER, KIAA1671, PLXNA2, ELF2, ANKRD12, NTN4, ATG7, SLC35F3, TTC28, SMG1, ZC3H12C, SIK3, STAT1, GMDS, LAMC1, CDKN2B, LTBP1, MAN2A1, THSD4, DRAM1

Decreased expression (100):
NDRG1, FLNB, GAPDH, TMSB10, MT2A, TRIO, PTMA, HSP90B1, MYOF, ENO1, LMNA, PGK1, KRT17, HSPA5, GPRC5A, EMP1, B2M, RPS3, CAV1, STC1, IFITM3, LOC112694756, GOLGA4, MEF2A, LDHA,
GNAS, EZR, RPLP2, TMSB4X, S100A10, NAMPT, ANXA2, ARL6IP1, RPS19, ERO1A, ANXA1, SQLE, RPS8, RPLP1, RPS21, ERC2, TPT1, ADAMTS16, RICTOR, RPS6, MORF4L2, IFITM1, ITGA6, FSCN1, ANKRD33B,
S100A2, KDM3A, S100A6, RPL11, LMAN1, ATP1B1, PKM, RPL8, KRT6A, CUL4B, ANLN, OGA, FTL, MINDY2, DSTN, IGF2, SH3BGRL3, IRF2BP2, DUSP6, DLG1, CANX, MARCKS, COPB1, RPL5, RPL19,
ITCH, H1-0, RPL12, EFHD2, CAVIN1, POTEF, RPS13, PODXL, S100A9, S100A11, MT1X, WASF2, BHLHE40, ARHGEF10, YBX1, RPL36, ALDH3A1, WSB1, RACK1, VDAC1, FN1, HLA-B, SF3B2, RLF, YBX3

Set: GSK1059615_Hs 766T
GSK1059615 perturbation in Hs 766T cell line (Tahoe Therapeutics)
